Organism: Homo sapiens
Source: Harmonizome dataset Tahoe Therapeutics Tahoe 100M Perturbation Atlas
Set type: drug perturbation
Association: gene-drug perturbation associations by differential expression of gene following drug perturbation
Measurement: gene expression by RNA-seq

Increased expression (100):
- VCL (vinculin)
- CXCL8 (C-X-C motif chemokine ligand 8)
- RBM39 (RNA binding motif protein 39)
- ARIH1 (ariadne RBR E3 ubiquitin protein ligase 1)
- IGFBP3 (insulin like growth factor binding protein 3)
- PTK2 (protein tyrosine kinase 2)
- RERE (arginine-glutamic acid dipeptide repeats)
- MED13L (mediator complex subunit 13L)
- LAMB3 (laminin subunit beta 3)
- NLGN1 (neuroligin 1)
- NAV1 (neuron navigator 1)
- TJP1 (tight junction protein 1)
- STC1 (stanniocalcin 1)
- TTC3 (tetratricopeptide repeat domain 3)
- VMP1 (vacuole membrane protein 1)
- ACTN4 (actinin alpha 4)
- DOCK5 (dedicator of cytokinesis 5)
- DLG1 (discs large MAGUK scaffold protein 1)
- TXNRD1 (thioredoxin reductase 1)
- DSCAM (DS cell adhesion molecule)
- CTBP2 (C-terminal binding protein 2)
- AKAP12 (A-kinase anchoring protein 12)
- ELL2 (elongation factor for RNA polymerase II 2)
- GLS2 (glutaminase 2)
- GPHN (gephyrin)
- MAP4K4 (mitogen-activated protein kinase kinase kinase kinase 4)
- PDE10A (phosphodiesterase 10A)
- CTNNA1 (catenin alpha 1)
- THSD4 (thrombospondin type 1 domain containing 4)
- NKD1 (NKD inhibitor of Wnt signaling pathway 1)
- HIVEP3 (HIVEP zinc finger 3)
- TBL1XR1 (TBL1X/Y related 1)
- SMYD3 (SET and MYND domain containing 3)
- PITPNC1 (phosphatidylinositol transfer protein cytoplasmic 1)
- HELZ (helicase with zinc finger)
- FLNB (filamin B)
- INHBA (inhibin subunit beta A)
- HDLBP (high density lipoprotein binding protein)
- HNRNPC (heterogeneous nuclear ribonucleoprotein C)
- EGFR (epidermal growth factor receptor)
- TSC22D2 (TSC22 domain family member 2)
- TRIO (trio Rho guanine nucleotide exchange factor)
- SAMD4A (sterile alpha motif domain containing 4A)
- ATP13A3 (ATPase 13A3)
- NFAT5 (nuclear factor of activated T cells 5)
- RAD51B (RAD51 paralog B)
- DST (dystonin)
- MATR3 (matrin 3)
- RBM25 (RNA binding motif protein 25)
- MAML3 (mastermind like transcriptional coactivator 3)
- ANKRD12 (ankyrin repeat domain 12)
- MYO10 (myosin X)
- MYCBP2 (MYC binding protein 2)
- ERRFI1 (ERBB receptor feedback inhibitor 1)
- EFNA5 (ephrin A5)
- AKAP13 (A-kinase anchoring protein 13)
- PLOD2 (procollagen-lysine,2-oxoglutarate 5-dioxygenase 2)
- RABGEF1 (RAB guanine nucleotide exchange factor 1)
- HMGA2 (high mobility group AT-hook 2)
- MT2A (metallothionein 2A)
- HSP90AB1 (heat shock protein 90 alpha family class B member 1)
- HIVEP2 (HIVEP zinc finger 2)
- IMMP2L (inner mitochondrial membrane peptidase subunit 2)
- FRMD4A (FERM domain containing 4A)
- HSPA5 (heat shock protein family A (Hsp70) member 5)
- SH3KBP1 (SH3 domain containing kinase binding protein 1)
- NAMPT (nicotinamide phosphoribosyltransferase)
- AHNAK (AHNAK nucleoprotein)
- LMO7 (LIM domain 7)
- LIMS1 (LIM zinc finger domain containing 1)
- ACTG1 (actin gamma 1)
- ADAMTS6 (ADAM metallopeptidase with thrombospondin type 1 motif 6)
- UACA (uveal autoantigen with coiled-coil domains and ankyrin repeats)
- CD55 (CD55 molecule (Cromer blood group))
- BACE2 (beta-secretase 2)
- LTBP1 (latent transforming growth factor beta binding protein 1)
- SEMA3A (semaphorin 3A)
- ITGA2 (integrin subunit alpha 2)
- CD109 (CD109 molecule)
- PRKCA (protein kinase C alpha)
- SCD (stearoyl-CoA desaturase)
- ZNF609 (zinc finger protein 609)
- FTH1 (ferritin heavy chain 1)
- ADGRB3 (adhesion G protein-coupled receptor B3)
- TNS3 (tensin 3)
- SETD5 (SET domain containing 5)
- ZBTB20 (zinc finger and BTB domain containing 20)
- ESYT2 (extended synaptotagmin 2)
- DPYD (dihydropyrimidine dehydrogenase)
- NRXN3 (neurexin 3)
- NR3C1 (nuclear receptor subfamily 3 group C member 1)
- SBF2 (SET binding factor 2)
- PRELID2 (PRELI domain containing 2)
- RTN4 (reticulon 4)
- SPIDR (scaffold protein involved in DNA repair)
- GNAS (GNAS complex locus)
- OSMR (oncostatin M receptor)
- PTPRG (protein tyrosine phosphatase receptor type G)
- ITPR2 (inositol 1,4,5-trisphosphate receptor type 2)
- YAP1 (Yes1 associated transcriptional regulator)

Decreased expression (100):
- FN1 (fibronectin 1)
- MMAB (metabolism of cobalamin associated B)
- GAPDH (glyceraldehyde-3-phosphate dehydrogenase)
- HERC4 (HECT and RLD domain containing E3 ubiquitin protein ligase 4)
- PDE4D (phosphodiesterase 4D)
- TMSB10 (thymosin beta 10)
- ARID1B (AT-rich interaction domain 1B)
- DCBLD2 (discoidin, CUB and LCCL domain containing 2)
- TPT1 (tumor protein, translationally-controlled 1)
- SLC2A3 (solute carrier family 2 member 3)
- RIGI (RNA sensor RIG-I)
- RPS6 (ribosomal protein S6)
- GBE1 (1,4-alpha-glucan branching enzyme 1)
- COL5A2 (collagen type V alpha 2 chain)
- VIM (vimentin)
- PGK1 (phosphoglycerate kinase 1)
- MAML2 (mastermind like transcriptional coactivator 2)
- P4HB (prolyl 4-hydroxylase subunit beta)
- WSB1 (WD repeat and SOCS box containing 1)
- ASPH (aspartate beta-hydroxylase)
- NALF1 (NALCN channel auxiliary factor 1)
- ROBO2 (roundabout guidance receptor 2)
- JMJD1C (jumonji domain containing 1C)
- PTMA (prothymosin alpha)
- NAP1L1 (nucleosome assembly protein 1 like 1)
- GOLGA4 (golgin A4)
- GCC2 (GRIP and coiled-coil domain containing 2)
- PDLIM5 (PDZ and LIM domain 5)
- MBD5 (methyl-CpG binding domain protein 5)
- RPL35A (ribosomal protein L35a)
- GPC6 (glypican 6)
- KMT2E (lysine methyltransferase 2E (inactive))
- EXT1 (exostosin glycosyltransferase 1)
- ZNF292 (zinc finger protein 292)
- SPAG9 (sperm associated antigen 9)
- PKM (pyruvate kinase M1/2)
- MED13 (mediator complex subunit 13)
- ARHGAP12 (Rho GTPase activating protein 12)
- CAMKMT (calmodulin-lysine N-methyltransferase)
- B2M (beta-2-microglobulin)
- SLC38A2 (solute carrier family 38 member 2)
- ANO6 (anoctamin 6)
- IGF2 (insulin like growth factor 2)
- PDE3A (phosphodiesterase 3A)
- SERPINE1 (serpin family E member 1)
- CAVIN1 (caveolae associated protein 1)
- TAS2R14 (taste 2 receptor member 14)
- TXNIP (thioredoxin interacting protein)
- COL6A3 (collagen type VI alpha 3 chain)
- MACF1 (microtubule actin crosslinking factor 1)
- P4HA1 (prolyl 4-hydroxylase subunit alpha 1)
- PTPRM (protein tyrosine phosphatase receptor type M)
- CD44 (CD44 molecule (IN blood group))
- TMEM165 (transmembrane protein 165)
- LOC102724023 (glutamine amidotransferase class 1 domain containing 3B)
- RPLP1 (ribosomal protein lateral stalk subunit P1)
- SRRM2 (serine/arginine repetitive matrix 2)
- TGFBI (transforming growth factor beta induced)
- FTL (ferritin light chain)
- USP34 (ubiquitin specific peptidase 34)
- BTAF1 (B-TFIID TATA-box binding protein associated factor 1)
- OGA (O-GlcNAcase)
- CANX (calnexin)
- ANKRD28 (ankyrin repeat domain 28)
- PRRC2C (proline rich coiled-coil 2C)
- GLIS3 (GLIS family zinc finger 3)
- YWHAZ (tyrosine 3-monooxygenase/tryptophan 5-monooxygenase activation protein zeta)
- RPL37A (ribosomal protein L37a)
- RNF213 (ring finger protein 213)
- PSD3 (pleckstrin and Sec7 domain containing 3)
- KIF5B (kinesin family member 5B)
- ITGB1 (integrin subunit beta 1)
- TBC1D22A (TBC1 domain family member 22A)
- KMT2C (lysine methyltransferase 2C)
- CUX1 (cut like homeobox 1)
- ANTXR2 (ANTXR cell adhesion molecule 2)
- IGF2BP2 (insulin like growth factor 2 mRNA binding protein 2)
- ZFAND3 (zinc finger AN1-type containing 3)
- DOCK4 (dedicator of cytokinesis 4)
- ERO1A (endoplasmic reticulum oxidoreductase 1 alpha)
- UBE2E2 (ubiquitin conjugating enzyme E2 E2)
- AGAP1 (ArfGAP with GTPase domain, ankyrin repeat and PH domain 1)
- HSP90AA1 (heat shock protein 90 alpha family class A member 1)
- IFIT2 (interferon induced protein with tetratricopeptide repeats 2)
- GREM1 (gremlin 1, DAN family BMP antagonist)
- RUNX1 (RUNX family transcription factor 1)
- CDH13 (cadherin 13)
- RPL26 (ribosomal protein L26)
- RBPJ (recombination signal binding protein for immunoglobulin kappa J region)
- PARD3 (par-3 family cell polarity regulator)
- DPP10 (dipeptidyl peptidase like 10)
- MYOF (myoferlin)
- NABP1 (nucleic acid binding protein 1)
- JARID2 (jumonji and AT-rich interaction domain containing 2)
- SGIP1 (SH3GL interacting endocytic adaptor 1)
- CEP170 (centrosomal protein 170)
- NDRG1 (N-myc downstream regulated 1)
- NAV2 (neuron navigator 2)
- MORF4L2 (mortality factor 4 like 2)
- ZSWIM6 (zinc finger SWIM-type containing 6)

Gene list: Sulfisoxazole_NCI-H596
Sulfisoxazole perturbation in NCI-H596 cell line (Tahoe Therapeutics)
